# CRCGN012_HEPG2_24H:L03

Organism: Homo sapiens
Source: Harmonizome dataset Carcinogenome Chemical Perturbation Carcinogenicity Signatures
Set type: small molecule perturbation
Association: gene-small molecule perturbation associations by differential expression of gene following small molecule perturbation
Measurement: gene expression by L1000 assay

l-ascorbic acid 10.0 um perturbation at 24 h in HEPG2 (Carcinogenome)

Increased expression (1000):
DYNLT3, HERC6, P4HTM, E2F2, NUDT9, PEX11A, ADGRE5, GPER1, BAD, TIAM1, CCDC92, VAV3, RELB, NR3C1, CHMP6, DHX29, MYLK, MNAT1, BTK, ST3GAL5, RPP38, ZNF589, MAMLD1, CSK, INPP4B,
SLC10A1, STK10, CARMIL1, CHN1, BACE2, WDTC1, PPARG, TNFSF11, HOXA10, ADRB2, TEC, RRAGA, IKZF1, ABCB11, YIF1B, CFHR5, MST1R, PAX9, SMG6, SPTLC2, FAM204A, SOX21, FOXD3, OR1G1, TANC2,
RBM12B, IFNA1, LCOR, UBQLN2, MMP1, DNMT3L, ANGPTL3, PAPOLB, GPR27, WNT16, LGALS14, SH2D3C, NSD1, BICRA, SPATA17, NTNG2, HCN4, APBA1, CENPC, PRAMEF13, EPN2, PRDM5, SIRT6, FAM76A, IKZF2,
CLDN14, SLC66A3, DOT1L, IGFBP3, CRYBA4, IL9, FAM135A, DRD5, RSF1, PITPNM3, PRAMEF26, BFSP2, CSPG4, GFRA4, ABHD6, SLC2A2, IL12A, GPLD1, EHMT1, PLS1, EPHB2, GNAT3, AXIN1, LGALS13, OR2S2,
SP4, OCM2, CD80, CENPQ, OLIG2, PDCD1LG2, CCNF, IRF2, NDUFAF7, RCVRN, ZBTB6, SSTR4, OR10H2, IKZF3, TBCEL, C8G, TRIM21, SPRED2, CD40LG, CCDC85B, OR2F2, HPR, F9, POU3F3, OR1A2,
ZNF507, GATA3, CT55, ANGPT4, CDH20, ZBTB33, OXCT1, OR2J3, KIF26B, ADAM20, DNAH2, NPHP1, KAT2B, CYP2E1, RAVER2, HESX1, AFM, SCN10A, PPARGC1B, SPICE1, NPY4R2, FSCN2, CETP, PRH1-TAS2R14, ANKS1B,
RPS6KA1, MASP2, TNFRSF4, TRMT11, OTC, SALL1, EDC4, STIMATE, ATAD5, AMELX, SHOX, MLNR, TMEM156, ZIC4, IFNA8, CHRNB3, ANP32D, BMP8A, KNL1, KRT36, IL21R, LATS1, GUCA1B, CFHR3, HTR1D,
FSHR, OVOL3, ADPRH, CYP2C9, BRINP3, SPINT4, GABRA3, IL10, TEX28, PCDHGA9, CDC25A, CLEC2D, SPATA31A3, HAO1, MTMR7, HS3ST3B1, IMPG1, GALR1, GUCY2F, IRS4, NOX3, SEMG1, ATXN3L, GCM1, ZNF80,
GRIK4, SEMG2, NPBWR2, HOXC5, CYSLTR1, ACTN3, QSER1, ZNF235, MSTN, C8A, LRRC3, CA5B, PPEF2, IL3, SPO11, CRYGB, MAPK7, RPE65, HID1, TLL2, NSUN7, ZNF442, TRPC5, SOCS2, CCL1,
KCTD11, COL19A1, FBXW10B, CYP3A43, BTG4, TSSK1B, RFX3, NSD3, GYS2, UGT2B15, FAM120C, TRPC7, ZNF764, XRCC4, ZNF280B, MAGEB4, LECT2, CPNE2, IFIH1, PAX7, ONECUT1, MTM1, AANAT, NPVF, LINC02854,
YAF2, SERPINC1, PARP11, CHRNB4, SLC25A30, S100A5, PLA2G2E, IL17F, DCAF17, CHRM4, TAS2R13, F13B, GCM2, GRM7, GPR50, ADAMTS20, SLC7A4, DCAF1, GALR2, GPR31, CYSLTR2, USP53, MATN1, C8B, XCR1,
TMA16, ACRV1, IFNA5, HTR1B, CBR3, ZCCHC4, KIAA1549L, ADRA1B, RAD21L1, ZNF254, TSPO2, NFATC4, IRGC, PDE12, GUCY1A2, POU1F1, MCF2, GJA3, MAGEB3, PYHIN1, ZNF81, PCDHGB6, A1CF, OR2J2, ANO1,
OR10C1, GDAP2, PRAMEF12, MAP7D3, UGT2B10, PCDH17, ARHGAP11A, PTTG2, CIBAR1, LMO7, CHRM5, KCNE2, G6PC1, ADAM18, CCDC88C, CTAGE1, TEX12, TMEM8B, GPR135, CDH9, OMP, FRAS1, GAPDHS, PRKCQ, CCNO,
RFPL1, TAS2R3, GML, PPIAL4H, SRC, SCN7A, ADCY10, CCNK, IL2, ERCC4, PTPN21, WDHD1, ZNF180, QPCTL, CMKLR1, PAQR5, FGF8, APOL5, HYOU1, PSG6, CALCR, MAGIX, SGPP2, ACOXL, MTTP,
NXPH4, ADGB, MAST2, RND2, NEUROD4, GSC2, FSTL4, TLR6, PLG, AVPR1A, GPR15, GPATCH2L, GPRASP1, NRG2, TNFRSF9, EMSY, GLRA3, KIF5C, JADE2, OR1A1, GCNT4, PACC1, GRIN2B, ZNF225, NHERF2,
PURG, TTPA, EDDM3B, AGBL3, NECTIN2, GPR6, ZXDA, ZNF780B, UST, POU6F2, OR5I1, HTR3B, AJAP1, ENPP1, PCDHA6, PKD2L2, PDE7B, CR2, GABRQ, SUV39H2, ASCL2, DRP2, DIAPH3, OR10H3, KRTAP2-3,
TGFBR1, USP29, GPR17, ZNF214, NKX3-2, PRDM12, AIRE, SLC35C1, DLX6, GPR173, BMP15, CFAP43, GNRHR, HOXA11, RPS6KA6, GNGT2, CDON, PAX1, CFAP68, PCDHGA11, SPMAP2, AP4E1, IFNA7, MTRF1L, CD5,
MORC1, TSBP1, IL4, CAVIN3, DEPDC5, SGCA, TREX2, CYP3A4, INSL6, ADAM21, SLC17A2, ZNF613, ADAM10, CCL16, ADAM29, LOC100996750, ANKRD34C, GRIK3, GIMAP5, ZIM2, KRTAP9-9, GSTZ1, GPR45, PHEX, CRHR2,
XYLB, PKNOX2, DOC2B, PPP4R4, MSH4, VN1R1, APCS, OR3A1, RAD54L2, EPHA3, LRTM1, TP73, KRT83, COL8A1, MPIG6B, CD200R1, SLC35A3, PAPPA, RNASEL, ZNF208, OR1D2, NEUROG2, PCDHA2, CACNG4, GRID2,
GAN, KIR2DL4, CEP97, IKZF4, PRR14L, SLC30A10, GNRH1, PAPPA2, CYLC1, ZNF480, TRAF1, SPATA6L, PDE6C, CD22, OR1D4, NOVA1, ADRA1A, EFNA2, SULT2A1, HOXB1, SPIB, LOC107985101, HERC3, IFNA10, IFNW1,
BMP8B, IL21, CHAD, EYA3, OR2F1, HMGN5, RARG, PDZD7, CRISP1, GPR137, SEMA7A, ACKR5, IL12RB1, THAP9, TREH, SOX3, ELK4, SHH, KCND1, MBL2, BRDT, OR12D3, COQ8B, AQP9, PBOV1,
GFM1, BAAT, ST8SIA2, SF3A2, LARGE1, MIMS2, HCFC1, LBX1, NOSIP, CUZD1, PRDM9, SP8, OR10J1, GDF11, NRDE2, CNTNAP3B, KLF12, ZNF674, MTMR10, SHC3, PKDREJ, POU4F2, TEX13B, EXOC6B, ZNF112,
CBX2, PDE5A, ACTL7A, GRIP2, FOXH1, CHRNA6, AIPL1, OR2W1, PSORS1C1, CEP57, GRM5, ASCL3, ZNF585B, KHDC1L, CCDC9, GPR68, MICALL1, CNTN5, RLBP1, CSDC2, LMX1B, MED31, ACR, ZNF407, H2AP,
CRLF2, ALCAM, VPS50, GPR19, LNPEP, FAAP20, LAMC3, EPHA7, KRT34, OR3A3, STAB2, N4BP3, IKBKE, DIP2C, SLC35D1, NHLRC1, BMP3, RAB40A, FOXD2, WRNIP1, LGI2, TRPC3, KMT2D, SRY, XDH,
GTPBP10, PSG3, ISG20, RUNX2, UNC5C, LIN9, SIGLEC15, GNG13, GNAZ, POU3F4, TBXA2R, UGT2B4, OR7A10, LINS1, LRRTM2, TLL1, KCNH4, SLC5A5, CCDC7, DRD3, TFF2, ZNF157, PRR3, VHL, AKAP3,
PID1, LIMD1, ULBP1, GDF3, HERC5, OR1E2, TNFRSF8, EFCAB11, P2RY10, ZNF549, GLP2R, RNF122, CINP, ART4, PDE6A, MYRIP, NCS1, FGF16, AMHR2, GPR176, H4C7, SNTG1, KRTAP1-3, TTI2, EMX1,
MLH3, MBNL3, ZNF141, PDHA2, OR11A1, DNAH3, ADAM22, OR2B6, RFX4, SEMA3D, LRAT, CCDC121, OPN1SW, RIT2, ANKRD55, CNTN6, LRIT1, FAM13C, GARRE1, NMBR, ZNF548, MROH9, GJA9, PSG2, ACBD4,
CA10, NEU3, HOXD3, ADH6, MAPK1IP1L, CAMK1G, RHBG, KLF15, TIGD6, SLC27A3, UNC93A, ELOA2, MIS18BP1, IFNA16, PKN1, ACSM2A, MEP1B, ZNF132, RORB, FBXO38, GNA14, SSTR1, IL3RA, SYTL2, ZNF771,
CLEC4M, IL12B, IFNA2, EDIL3, INVS, DEFB126, MMP16, THSD4, TRIM49B, HOXB8, PLSCR2, CRYGA, GP6, HES2, KCNIP1, SCRT1, AVPR1B, PCDH11X, LTA, JAK3, RAPSN, CYLD, RDH8, SHBG, GNAI2,
GPR20, FN3K, GHRHR, CYLC2, S100G, FGF12, ADAMTS12, B3GALT5, GFOD1, PRDM1, GJA5, CYP2C8, PCDHA3, HSD17B3, PAX3, FLT3LG, OPRM1, DLGAP1, UGT2B17, SMAD3, OTUD7B, THRB, FLRT1, DEPDC1, CHRNA4,
OLAH, RAB1B, GAD2, ZFY, P2RY4, PRSS22, SLC28A3, ZIC3, DRD1, PSPN, SH2B2, SOX30, ANKRD36C, ADH1A, NDOR1, MC5R, TCEANC2, GPX5, IFT54, HOXD11, EDDM3A, OAS2, PF4V1, KCNE1, PRAMEF10,
HIVEP3, DSCAM, CDC14A, PARD6B, POU4F3, DOCK5, TLX3, NAA11, ZSCAN2, UPK1B, FBXO24, LMTK2, SIGLEC9, ZNF34, RUNX3, COL6A1, PSG5, CLSTN2, MCHR1, NCR2, RAPGEF1, AFF3, BLK, LIPC, ITIH1,
CCNP, LILRA5, INPP5A, PRKG1, IDUA, CASS4, PLA2R1, GLRA1, NTN1, ZNF682, POC1B-GALNT4, HTR7, GC, GPT, ATOSB, IFNA21, KIF24, H2BC17, RAB30, BBS10, OASL, AKR1C4, RGN, KLRC1, KANSL3,
FETUB, FAM163A, ASB4, CRYBA1, KERA, ZBTB7C, APOC3, TLX2, H1-5, ABCC9, KCNK13, EMILIN2, SMARCD2, ZNF215, SLC24A4, EPHB1, H2BC15, TSHB, TPSG1, BTRC, KLHL35, ADAM11, LUZP4, F2RL2, MC2R,
CBX8, EDA, KRT24, KCNJ10, CFAP46, RGS18, KCNQ4, ATN1, AFF2, MTNR1B, AKAP5, HRH4, HPX, RNF38, LSAMP, HAPSTR1, RAB28, TAS2R7, SLC7A2, TAS2R16, SNAI1, ADAMTS6, H2BC14, PCDHGB5, ATXN7L1,
DTX3, GLE1, R3HDM2, TMEM223, ZNF675, CDY1, KRT37, IL22, MAT1A, PHLPP1, CD48, PLEKHH3, ICAM1, MELTF, GALR3, CYP4F2, DOCK10, ARHGAP24, FPGT-TNNI3K, KCNA10, H2BC6, NR1D1, TCERG1, DGKE, TSSK2,
KRTAP5-3, RAMP3, TRIM10, OPN1MW3, CYP27B1, MASP1, B3GALT2, CAPN11, POPDC2, DNAJB5, CTXND1, LINC02210-CRHR1, OR1E1, IL1RN, NHERF4, SLC5A7, RNASEH2B, ZNF471, ATP8B3, MYOZ3, ADAMTS2, NR1I3, PCDH7, CA14, LCK,
KLHL36, S1PR5, MGAM2, KDM8, WIPF1, B3GAT1, PPARA, WDR4, NEUROD2, SIGLEC8, CPB2, NR5A2, POMT2, DDX4, JPH2, ZNF660-ZNF197, EMID1, ABL2, POU2F1, SLC2A4, PMCH, PSTPIP1, CAPN6, RBMXL2, SLC9A3,
PRORP, CLDN17, LFNG, NCR1, SPAM1, SLC5A12, LOC124906280, KCNJ13, NEK4, WNT7B, TRPC4, NLGN3, CFHR2, GRPR, OR2H1, PARM1, NXPH3, KCNJ9, SIX2, HSPB3, LRP1B, THPO, OVOL1, DPPA4, SOX13,
FKRP, VIPR2, DIO3, CYP4A11, MC3R, PCDHB1, SAXO6, SLAMF1, PADI3, ZXDB, SYTL3, PPP1R37, PRND, ZNF428, TAF4B, PCDHB6, TTC22, GFI1, ATP4B, PRLH, CPQ, PDE6H, APOC2, ZBTB3, DSG3

Decreased expression (217):
TRIB3, CCDC86, TARBP1, ADI1, PCNA, MAPK13, CCNB1, DHRS7, HLA-DMA, FBXL12, FASTKD5, COG2, TSPAN4, C2CD5, TOMM34, POLR2I, PPP2R3C, GDF15, DNAJA3, DSG2, RFC2, EGF, HSD17B11, STUB1, IARS2,
DNM1L, TLCD3A, KDM3A, ST6GALNAC2, TM9SF3, SCAND1, CHMP4B, LDHD, CCNB2, NUP85, ABL1, PKIG, ANKRD10, OXA1L, KTN1, CDC25B, ARID5B, PDIA5, SLC35A1, PDLIM1, FIS1, PPT1, GNAS, ARPC3, REEP5,
EIF3B, YRDC, GOLGA8A, MYL9, CAPZA1, RFXANK, DYNLRB1, CAPN15, KRT18, ITGB1BP1, ASAH1, MMS19, EFNA1, TMEM230, MRTO4, SESN1, CCNL1, CDK5, IFRD1, DDX56, GGCT, HLA-DMB, IMP4, NEFM, SPG11,
OSBPL9, CYB561D2, MRPL9, STYXL1, FUT1, LAGE3, WDR7, B4GALT3, CDK5RAP1, BYSL, ZNF91, DUSP14, RRP9, GATAD1, NOP2, ANTKMT, GATB, SNRNP25, ITGAM, MRPS7, YARS2, TFRC, DECR2, IPO4, SLC6A15,
MRPL23, MPV17, EIF3CL, EIF3I, CIAPIN1, CERK, FOXO4, CHD8, PIGP, RPIA, ALDH9A1, PUS7, NBPF3, ANKMY2, ITM2B, KLHL21, EEF1E1, RAB5IF, AUP1, ATP6V1F, LAMB1, SPATS2, EXOSC8, MRPS15, NDUFB4,
CRYZ, RRP12, PAM16, SLC35E2B, CCNB1IP1, METTL25B, MLST8, UROS, POLR3K, TTI1, NT5C, SRSF6, DDX41, PMS2, HSPA4, TAF9, TXNDC5, MCM6, CKMT1A, CNBP, ANXA11, ZNF12, DNAAF5, MMP24-AS1-EDEM2, PUS1,
IFRD2, SPATA20, ZNRF2, TEX264, IPO13, RGS2, GTF3A, KDM7A, CLDN4, ZW10, MRPL58, SLC12A9, EIF4EBP3, FASTK, EIF6, IDH3B, DVL3, HSPBAP1, CBX3, CPVL, ICE1, NSUN5, NEFL, GTPBP8, GALNT6,
E2F6, PFDN1, CHKB, TMEM185B, ASB6, TIMM22, FANCG, VPS8, PDZK1IP1, RAI14, SLC12A8, RNASE6, TKT, PISD, SCRN1, ZNF761, RELN, ALG12, P3H2, CNOT7, TMEM147, TTC13, UBIAD1, RBM39, SYNGR3,
DEGS1, EIF3J, CAPNS1, PLBD1, ZC3H12A, GSE1, RFC4, WDR91, LSM6, SMYD2, BNC2, SDR39U1, SNRPC, NDUFA1, TOMM6, RHOT2, MRPL30
